Oligodendrocyte Gene Module From Cerebral Cortex PMID18849986
Mus musculus, Enrichr library HDSigDB Mouse 2021

Study: PMID:18849986
Set type: gene signatures collected for Huntington's disease research
Resource: https://www.hdinhd.org/

Genes (909):
Aacs, Abca2, Abcc8, Abcg1, Abhd17b, Abhd6, Abl1, Acsl1, Acta2, Actl6a, Actn1, Adam10, Adcy1, Adcy2, Adcyap1, Add2, Adgrl1, Adipor2, Ado, Adra2c, Aga, Agpat4, Ajap1, Ak2, Akap12,
Alcam, Alg5, Amigo2, Amotl2, Ampd3, Anapc5, Angptl2, Ank3, Ankfy1, Ano3, Anp32a, Anxa11, Anxa4, Anxa5, Ap2a2, Apbb2, Apip, Aplp1, Apod, Aqp1, Arap2, Arf3, Arhgap17, Arhgef10, Arhgef11,
Arhgef9, Arl3, Armcx5, Arpc2, Arpp21, Asb6, Ascc1, Asic2, Aspa, Ass1, Atad2b, Atg14, Atp10b, Atraid, Bace1, Bach2, Baz2b, Bcas1, Bcl11a, Bcr, Begain, Bex1, Bhlhe41, Bin1, Bloc1s5,
Brcc3, Brinp1, Bzw2, Cacfd1, Cacna1c, Cacnb2, Cacnb3, Cadm4, Calb1, Calb2, Calm1, Calm2, Calm3, Camk2n1, Camkk2, Camkv, Capn3, Caprin2, Carm1, Casq1, Cast, Cbfb, Cbr1, Ccdc28a, Ccn3,
Ccna2, Ccnd2, Ccne2, Ccng1, Ccp110, Cd164, Cd55, Cd9, Cdc14b, Cdc42ep1, Cdc42ep3, Cdh10, Cdh18, Cdh19, Cdk18, Cdk19, Cdk20, Cdkn1b, Cdkn1c, Cdr2, Cdr2l, Celf2, Cers2, Cers6, Cetn2,
Cflar, Chd1l, Chd5, Chd7, Chka, Chmp3, Chn2, Chrna6, Chst1, Chtop, Cited1, Clasp2, Clcn3, Cldnd1, Clic4, Clk1, Clmn, Cln5, Clstn1, Clstn3, Cndp2, Cnksr2, Cnot4, Cnp, Cnr1,
Cntn2, Coa4, Coch, Col16a1, Col4a5, Col5a2, Col9a2, Col9a3, Colgalt2, Commd3, Cops8, Coq3, Cox6a1, Cpm, Cpox, Cpped1, Cpq, Cpsf4, Creb3l2, Creb5, Crip2, Crtc3, Cryab, Crybg3, Csnk1a1,
Csrp1, Cstf2t, Ctnna1, Ctnna2, Ctsl, Cux2, Cyb561, Cyb5r2, Cyfip2, Cyth1, Daam2, Dad1, Dapk1, Dazap2, Dbndd1, Dbndd2, Dcp2, Dctd, Dcx, Ddr1, Ddx10, Ddx17, Ddx27, Ddx54, Dennd3,
Dennd5a, Deptor, Dhcr24, Dhcr7, Dhdds, Dhx30, Diaph2, Dicer1, Dipk1a, Dixdc1, Dlg1, Dlg3, Dlgap2, Dlgap4, Dnah17, Dnajb2, Dock1, Dock10, Dohh, Dpy19l4, Dst, Dusp10, Dusp26, Dync1i2, Dzip1,
Edil3, Efcab11, Efcab14, Efhd1, Efnb3, Efs, Egr3, Ehd1, Ehd3, Elf2, Elovl1, Elovl5, Elovl6, Emc2, Eml2, Enc1, Endod1, Enpp2, Enpp4, Entpd3, Entpd6, Ep300, Epb41l2, Epn2, Erbb3,
Erbin, Eri2, Ermp1, Evi2, Evi2a, Evl, Exosc8, Fa2h, Fabp7, Fads1, Faim, Fam171a1, Fam234b, Farp2, Fbxl18, Fbxl2, Fbxo41, Fbxo7, Fbxw4, Fech, Fez1, Fez2, Fgd1, Fgf1, Fgfr2,
Fhod3, Fkbp11, Fkbp1a, Fkbp1b, Fnbp1, Fnta, Fntb, Fpgt, Frmd4b, Frs3, Fryl, Fut8, Fxr1, Fzd5, Fzd8, Gab1, Gab2, Gabbr2, Galc, Galnt11, Garre1, Gatad1, Gclc, Gga2, Ggct,
Gjb1, Gm2a, Gnai1, Gnal, Gnb5, Gng13, Golga4, Golga7, Gpm6b, Gpnmb, Gpr162, Gpr37, Gpr88, Gprc5b, Gpsm2, Grem1, Grhpr, Gria2, Grik2, Grk5, Grm3, Grm7, Gse1, Gsn, Gss,
Gucy1a1, H2aj, Hacl2, Hadha, Hbegf, Hdac1, Heatr6, Hectd4, Herc1, Hip1, Hip1r, Hipk2, Hlf, Hmbs, Hmg20b, Hmgb3, Hmgxb4, Hnrnpdl, Hnrnpm, Homer3, Hopx, Hpcal1, Hpcal4, Hps5, Hrh1,
Hsd11b1, Hsd17b12, Hsd17b4, Hspa2, Hspb3, Htatip2, Htr2a, Ica1, Ice2, Id2, Ids, Ifngr2, Ift122, Ift88, Igf2r, Igfbp4, Igfbp6, Igsf3, Inpp1, Inpp5a, Insig1, Ints13, Ipo13, Iqgap1, Irf2,
Ist1, Itgb1, Itprid2, Ivns1abp, Jag2, Jam3, Jpt2, Kalrn, Kat6a, Katna1, Kcmf1, Kcnb2, Kcnj10, Kcnj2, Kcnj6, Kcnma1, Kctd2, Kctd7, Kdelr2, Kdm6a, Kdsr, Keap1, Khdrbs2, Kidins220, Kif13b,
Kif3c, Kif5b, Klk6, Kmo, Krcc1, Ktn1, L1cam, Lactb2, Lamp1, Lamp2, Lamp5, Lancl1, Larp6, Lasp1, Lbr, Ldb3, Ldlrad4, Ldlrap1, Lgals3bp, Lgr5, Lhpp, Limch1, Lipa, Lipe, Litaf,
Llgl2, Lmbrd1, Lmna, Lmo3, Lpar1, Lrp2, Lrrc2, Lrrc8d, Lss, Luc7l3, Lztfl1, Madd, Mag, Magt1, Mal, Man1c1, Man2a1, Man2a2, Map4, Map4k4, Map4k5, Map6d1, Map7, Marchf8, Marcksl1,
Mast1, Mbd1, Mbnl2, Mbp, Mcam, Mcfd2, Mcrs1, Med14, Mef2a, Mef2c, Meis1, Mest, Mgat1, Mical3, Micall1, Mid1ip1, Mitf, Mmd, Mn1, Mns1, Mobp, Mog, Mon2, Mpc1, Mpdz,
Mpped2, Mpst, Mrm3, Mrtfb, Msh6, Mtarc2, Mtdh, Mtfr1, Mtr, Mtrr, Mtus1, Mtus2, Mvb12b, Mybl1, Myh10, Mylk, Myo18a, Myo1b, Myo1d, Myo6, Myot, Myrf, Myzap, N4bp2l2, Nacad,
Nagpa, Nbr1, Ncam1, Ncoa4, Nde1, Ndrg1, Ndrg4, Ndufs7, Nedd4l, Nek3, Nek7, Neo1, Neurod1, Nf2, Nfasc, Ngrn, Nhlh2, Niban1, Nipal3, Nkrf, Nkx2-2, Noc3l, Notch1, Npas2, Npc1,
Npc2, Npy2r, Nrep, Nudt10, Nudt3, Nup98, Obsl1, Ocrl, Ogfod3, Olig2, Omg, Osbpl9, Otud3, P2rx5, P2rx7, Pacs2, Padi2, Paip2b, Pak2, Pak3, Pak6, Pam, Pan2, Papola, Papolb,
Papss1, Paqr4, Paqr6, Parp1, Patz1, Paxbp1, Pbx1, Pcbp4, Pcdh9, Pcdha1, Pcdha10, Pcdha11, Pcdha2, Pcdha3, Pcdha4b, Pcdha5, Pcdha6, Pcdha7, Pcdha8, Pcdha9, Pcdhac1, Pcdhac2, Pclo, Pcsk6, Pde1c,
Pde2a, Pde4a, Pde4b, Pde8a, Pde8b, Pdia4, Pex14, Pfn2, Phf10, Phip, Phldb1, Phlpp1, Phlpp2, Picalm, Piezo2, Pigp, Pik3c2b, Pik3ip1, Pir, Pitpna, Pkd2, Pkig, Pknox2, Pkp4, Pla2g4c,
Plaat3, Plcl1, Plekhb1, Pllp, Plod3, Plp1, Plpp1, Plppr1, Plxnb1, Plxnb3, Pmp22, Polr2g, Polr2m, Pop7, Ppfia4, Ppfibp2, Ppib, Ppif, Ppip5k1, Ppl, Ppm1b, Ppm1d, Ppp1r8, Ppp2r1b, Ppp2r3a,
Ppp3cb, Ppp6r1, Prdm2, Prkar2b, Prkcb, Prkci, Prkcq, Prkcsh, Prkcz, Prmt8, Prorp, Prox1, Prr7, Prrg1, Psen1, Psma6, Psme4, Psrc1, Ptcd3, Ptdss1, Ptgds, Ptger3, Pthlh, Ptk2, Ptp4a2,
Ptprd, Ptprf, Ptprr, Ptprt, Qdpr, R3hdm1, Rab11fip5, Rab15, Rab26, Rab33a, Rab40b, Rab6b, Rabgef1, Rai14, Raly, Ralyl, Rap1a, Rap1gap2, Rapgef5, Rapgef6, Rasgrp3, Rasl11b, Rassf2, Rbfox2, Rbm22,
Rbp4, Rbpj, Rdx, Reln, Retreg1, Rfc1, Rftn1, Rgs14, Rgs17, Rgs3, Rgs7, Rheb, Rhoa, Rhobtb2, Rhog, Rimbp2, Rims3, Ring1, Rnase1, Rnf103, Rnf114, Rnf123, Rnf13, Rnf130, Rnf44,
Rnh1, Ro60, Rpl13, Rps13, Rrbp1, Rundc3b, S100b, S100pbp, Sall1, Samd14, Scin, Scmh1, Scn3a, Sec11a, Sec14l5, Secisbp2l, Sel1l2, Selenop, Sema3b, Sema4c, Sema4d, Sema6a, Senp3, Septin10, Septin2,
Septin4, Septin6, Septin7, Septin8, Serinc5, Sf3b1, Sfrp1, Sgce, Sgk1, Sgk3, Sgms1, Sh3bp4, Sh3gl1, Sh3gl2, Sh3gl3, Shank2, Shc3, Shisal1, Shtn1, Sidt1, Sik3, Sirt2, Sirt3, Slc11a2, Slc12a2,
Slc12a5, Slc12a8, Slc16a1, Slc20a2, Slc24a3, Slc25a1, Slc25a13, Slc25a16, Slc31a2, Slc41a3, Slc48a1, Slc4a1ap, Slc7a6, Slc9a6, Slco3a1, Slf2, Slit2, Smarcc1, Smarce1, Smc1a, Snap23, Sntb2, Snx1, Snx6, Son,
Sorbs2, Sort1, Sos2, Sowahc, Sox10, Sparc, Speg, Spg11, Spint2, Spock1, Spock3, Spp1, Sptb, Sptbn1, Srek1, Srrm1, Srsf5, St18, Stag2, Stmn2, Stmn4, Stx3, Stxbp3, Sumo3, Sun2,
Susd4, Sybu, Syne3, Syngr2, Syngr3, Synj2, Sys1, Taldo1, Tatdn2, Tax1bp3, Tbc1d12, Tbcb, Tceal9, Tcf12, Tcfl5, Tecr, Tesc, Tgfa, Thbs2, Themis2, Tjap1, Tjp1, Tjp2, Tle4, Tm2d1,
Tmc6, Tmc7, Tmco1, Tmed10, Tmem123, Tmem144, Tmem151b, Tmem158, Tmem165, Tmem177, Tmem185b, Tmem208, Tmem258, Tmem268, Tmem41b, Tmem45a, Tmem59, Tmem63a, Tmem87a, Tmod1, Tnks, Tns1, Tpgs2, Tpm1, Tppp3,
Traf5, Trappc2b, Trappc6a, Trim2, Trim62, Trip13, Trmt13, Tsen2, Tsfm, Tspan15, Tspo, Ttc17, Ttc19, Ttll7, Tuba1a, Tuba1b, Twf1, Twf2, Txndc5, Txnip, Txnrd1, Tyms, Ube2q1, Ubl3, Ubxn4,
Ufl1, Ush1c, Usp22, Usp25, Usp47, Uty, Uvrag, Vamp3, Vcan, Vezf1, Vopp1, Vps9d1, Vrk2, Washc4, Washc5, Wdfy3, Wdr59, Wdr7, Whrn, Wipf1, Wnk1, Wnt10b, Wsb1, Wscd1, Yes1,
Yif1a, Zbbx, Zbtb5, Zcchc24, Zfr, Zfta, Zfyve16, Zfyve26, Zzz3
